# GSE193177 1 V 2 ST266 MOUSE

Organism: Mus musculus
Source: Enrichr library RummaGEO DrugPerturbations 2025
Set type: genes differentially expressed after treatment with a drug or compound
Resource: https://rummageo.com/

Up-regulated or higher (554):
Lpar5, Dnajc11, Irf2bp2, Mettl3, Sri, Cmc2, Creld2, Card19, Gga1, Mgat4c, Fbxo24, Hsd17b4, Thumpd3, Lta4h, Rwdd2b, Pld1, Noxo1, Shb, Hps4, Slc52a2, Ralbp1, Scp2, Duox2, Lrrc26, Lsm10,
Ciao1, Bspry, Kctd21, Znhit1, Tpi1, Papola, Tpd52l2, Ppa2, Snx7, Ybx1, Arpc3, Hepacam2, Myo1a, Glrx3, Irf3, B4galt6, SI, Sucla2, Prxl2b, Tars2, Esrp2, Cmbl, Efl1, Efr3a, Ovol1,
Nagpa, Ap3b1, Psat1, Iars1, Lrrc1, Pcbd1, Tomm5, Ankrd9, Adamtsl5, Plin4, Agpat1, Prpf6, St3gal4, Lgals3, Atp2c1, Cyb561a3, Atp5mf, Rpl7a, Adss2, Sh3d19, Clcn5, S100g, Rab29, Ccdc91, Mfsd8,
Coa4, Gck, Gsto1, Dpp4, Tm4sf4, Bcar1, Pex6, Pdss2, Ywhah, Snx5, Hacd2, Ubqln4, Dnajb2, Vps52, Slc7a7, Pdk4, Rheb, Gata6, Fam114a2, Tm6sf2, Manf, C2cd2, Agfg1, Pgm3, Apoa1,
Got1, Gigyf2, Usp15, Tfpi2, Cilk1, Tpra1, Ppp1r14d, Uqcr10, Zc3h3, Gltp, Mtx2, Slc27a2, Edem2, Guca2b, Clic1, Hcfc1r1, Mmaa, Macir, Degs2, Ccser2, Hsph1, Yy1, Sfxn1, Baiap2l2, Atp5mc3,
Gbf1, S100a10, Atp5f1d, Naa35, Ppm1j, Gfpt1, Gale, Spidr, Ttll12, Qars1, Hint3, Hkdc1, Hmces, Mapkapk3, Slc26a3, Ngrn, Cys1, Mocos, Hikeshi, Ttc39a, Fermt1, Hspa8, Pfn1, Acot6, Tmem165,
Awat2, Hao2, Slc37a3, Rtn4ip1, Fbxo9, Rab21, Zdhhc6, Lima1, Sult1b1, Mix23, Gpd2, Slc25a3, Hps5, Cox5a, Smarcb1, Cfb, Rep15, Nfkbia, B4galt4, Mims1, Rbm10, Ctnna1, Slc6a18, Brpf3, Phyh,
Stat3, Rap2c, Cisd3, Sult2b1, St14, Ncoa4, Rpl26, Cpt2, Mocs2, Cd151, Pof1b, Rhebl1, Cox19, Mllt3, Plek2, Erich4, Stard3nl, Dars1, Trappc1, Btf3, Zfp36, Ccdc32, Txn1, Slc52a3, Fam120b,
Npepps, Ak2, Miga2, Uqcrh, Chchd3, Cox6b1, Arhgap17, Rmnd1, Arf6, Lrrc4, Lonp2, Dmbt1, Anp32a, Mapre3, Mplkip, KIAA0930, Farsb, Ppcdc, Taf6l, Irak4, Vdac2, Tmigd1, Uchl3, Sugt1, Serf2,
Gjb1, Agpat2, Barx2, Cnnm4, Micu1, Eci1, Stap2, Invs, Slc25a38, Trpt1, Sdha, St13, ISOC2, Spint2, Ints3, Oma1, Ptges3, Ctr9, Atpsckmt, Slc25a37, Oxnad1, Apeh, Mea1, Fabp2, Ccl25,
Arid5b, Alg12, Lgals4, Rtkn, Idh3b, Snx6, Dhrs11, Nherf1, B3galnt2, Hibadh, Fmc1, Lhx3, Slc35f2, Dnaja1, Cox4i1, Uba5, St6galnac2, Prmt2, Trmt1l, Atp5mk, Sir2l1, Atp2b1, Mrps33, Tubal3, Vmp1,
Cct3, Ubfd1, Rbp2, Mettl8, Pigr, Glul, Arhgap27, Actb, Sccpdh, Gsdmd, Sod1, Apoc2, Ptk6, Septin5, Cgref1, Ngly1, Vnn1, Saysd1, Top1, Epb41l3, Gpt2, Adprm, Hsdl2, Slc35f5, Dus2,
Pdzk1, Slc2a2, Atg3, Cdk2ap2, Plekhh1, Gpt, Tardbp, Trappc13, Gnb1, Rps6ka1, Fbxl19, Taf1c, Nudt5, Atp1b1, Vps45, Taf13, Txnl4a, Slc31a2, Slc35c1, Fbxl5, Fam187b, Fastkd2, Cox6a1, Polg, Scin,
Skp1, Shmt2, Krcc1, Kmt5a, Ier3, Plekhj1, Ywhae, Nek6, Ech1, Cdc42ep5, Slc26a6, Csnk2a1, Larp1b, Pglyrp1, Uqcrc2, Gadd45g, Rrbp1, Zbtb40, Tjp3, Arpc2, Rexo2, Ccdc160, Maob, Tmem126a, Krt20,
Fer1l6, Anxa2, Sqor, Slc5a1, Creb1, Caprin1, Zmynd10, Ndufa6, Otc, Cfdp1, Cox7c, Adap1, Pals2, Mtarc2, Vdr, Pgm1, Vapa, Josd2, Yars2, Rbm14, Cystm1, Mrpl24, Slc16a10, Ampd3, Mttp,
Hs1bp3, Cyb5a, C1galt1c1, Ywhaz, Iscu, Plcl2, Rbm45, Pls1, Slc25a43, Krt17, Slc25a5, Piga, Rpl18, Ldb3, Rab30, Slc3a1, Nabp1, Mgst2, Tnfrsf1a, Tmem106a, Hnrnpc, Uqcrfs1, Wnk4, Eif2b5, Rpain,
Ptgr2, Gsdme, Aldoa, Cryl1, Cdc42, Dgka, Arpc1b, Ogfod1, Adck5, Tpm3, Taok3, Bak1, Pkp4, Kirrel2, Tubd1, Ube4a, Srpk1, Atp5mj, Mib2, Lasp1, Siae, Mavs, Haus5, Pomk, Gdap2,
U2af2, Dapk3, Paip1, Atp5f1c, Mapk13, Stk16, Styk1, Nr1h3, Letm1, Septin7, Cript, Cideb, Uqcrb, Ube4b, Atp5pb, Mtif2, Mdh2, Mpp1, Slc34a2, Riox2, Taf12, Sra1, Rpl28, Mpi, Pigf,
Drg1, Fra10ac1, Cracdl, Rac1, Hsp90aa1, Sh3tc2, Lpcat4, Dlst, Slc7a3, Ddah1, Mtrf1l, Tmem120a, Vps28, Dsc2, Fam162a, Sco2, Hnrnpu, Zfp385b, Cobl, Cmpk1, Cdpf1, Atp5po, Atp8a1, Slc67a1, Abhd5,
Ezr, Pdia4, Atp2c2, Rbm5, Tmem150b, Irf2, Aqp7, Tra2a, Slc35h1, Cs, Slc35g1, Pafah2, Tmco6, Inpp5j, Myo1e, Rbm6, Ephx2, Zfand6, Mindy3, Zfhx2, Mep1b, Tmem150a, Chordc1, Akr1e1, B3gnt3,
Crat, Eps15l1, Sptlc2, Mdh1, Mrpl42, Trim31, Krt8, Anpep, Gpa33, Aco2, Ppp1r11, Rnf5, Cnih4, Hmox1, Pgam1, Fmo5, Pepd, Nlk, Rexo4, Sec31a, Eif4e, Chtf8, Cftr, Stk25, Tspan8,
Epb41l4a, Dym, Ifngr1, Hnf4g, Actr3, Slc35a5, Ogdh, CKMT1B, Xbp1, Pde6d, Daam1, Pdha1, Arl6ip5, Fubp1, Stat6, Leng9, Eef1d, Vipas39, Oxsr1, Acadm, Acss3, St3gal6, Calm1, Rnpep, Fsaf1,
Tufm, Pcbp1, Ttc32, Uqcc2

Down-regulated or lower (624):
Nbea, Ppm1l, Accs, Grem1, Aph1b, Rbfox2, Bik, Astn2, Arih2, Tmem201, Negr1, Arrdc4, Gigyf1, Padi3, Maml1, Slc11a2, Serinc5, Spns2, Pkd1, N4bp3, Cep295, Fat4, Stx17, Kif26b, Lrrc55,
Mfap3l, Zfp46, Rnase12, Usp6nl, Polh, Zfp652, Atmin, Tulp3, Uck1, Slc20a2, Slc22a17, Uspl1, Sdc3, Rad18, Clic6, Ing5, Gria1, Nt5c2, Camsap1, Mcm3ap, Inafm2, Adcy1, Ccnyl1, Pif1, Wipi1,
Gria4, Pdgfb, Vangl1, Trim41, Vhl, Nr2c2, Emid1, Rcn2, Sbspon, ZNF282, Tead1, Trrap, Mex3b, Tfrc, Metrn, Brd3, Shisal1, Wnt5b, Maml3, Tti2, Asxl1, Bbx, Piezo2, Scaper, Stard5,
Zfp618, Zfp318, Adam19, Rin2, Kcns3, Tcerg1, Large1, Ankrd10, Ngfr, Rab23, Rbm12, Anks6, Frem2, Igsf10, Srcap, Wbp4, Homez, Zbtb22, Alkbh8, Tubgcp3, Cux1, Hey2, Rabgap1, Tshz1, Tmem44,
Lrif1, Tnks, Rhobtb1, Zranb1, Trim56, Abcd4, Slc25a32, Fzd8, Ciart, Fbxo30, Zfp202, Armcx4, Pcdh12, Csnk1g1, Nin, Rnf146, Xrn1, Lims1, Klhl15, Zbtb47, Cxcl14, Ncam1, Psma1, Malt1, Mdk,
Senp1, Zc3h13, Rad51ap1, Fam131c, Tnpo1, Macroh2a2, Mapk9, Rev1, Pard6g, Ghrl, Gnaq, Lect2, Itgb1, Pogz, Ddx50, Zc3hav1l, Col23a1, Smarcd1, Rnf169, Iffo1, Gpr180, Jag2, Qser1, Mdm2, Uri1,
Atxn1l, Cpq, Ccnd3, Zfp507, Qki, ZNF646, Vangl2, Sh3tc1, Lsm11, Ksr2, Arhgap11a, Map3k7, Klhdc10, Socs7, Slc8a1, Ccdc125, Zcchc14, Kcnk2, Dchs1, Col8a1, Grsf1, Podxl2, Cbfa2t2, Brd2, Ikzf5,
Sacs, Sapcd2, Pygo1, Snw1, Pard3b, Dync1li2, Zbtb20, Sall2, Urb1, Lrig2, Brpf1, Ldb1, Tnk2, Col16a1, Arsb, Abl1, Ntng1, Ptn, ZNF205, Nom1, Reps1, Txnrd3, Aifm3, Slc46a1, Nfat5,
Hmcn2, Tspan3, Kcnip1, Lzts1, Ptar1, Fbxo11, Sdk1, Itga9, Otud7b, Taf7l, Mprip, Pkdcc, Btbd3, Srrm1, Ptprs, Bin3, Rab11fip2, Kctd10, Tacc1, Glb1l, Map1b, Synj2, Vamp2, Mob1a, Dhrs2,
Emilin3, Jag1, Scmh1, Kcng1, ZNF606, Acp3, Tfdp2, Ptbp2, Npnt, Sirt1, Bltp3a, Eif2ak2, Sulf2, Rev3l, Setdb2, Senp5, Slco1c1, Bckdha, Gpr173, Exoc2, Tcf21, Prickle1, Slc9a5, Kcnb2, Phf13,
Zfp451, Srsf4, Camsap2, Itgb5, Epm2a, Slc7a8, Wdr26, Abi2, Gli2, Mier1, Ltbp1, Ctdspl2, Mex3d, Zscan25, Pias3, Nlgn2, Il1rap, Abca5, Hnrnpdl, Gja1, Taf8, Usp30, Entrep1, Lamb1, Pja2,
Xylt1, Poldip3, Shd, Pou6f1, Cirbp, Zmat3, Spats2, Atpaf2, Cpsf7, Tcf3, Ankrd50, Plekhh2, Pard3, Psap, Afap1, Kmt2b, Odf2, Dgcr2, Pde4a, Mettl14, Tmem248, Nox4, Ccdc50, Hs2st1, Csnk2a2,
Mob3c, Daam2, Traf5, Slc36a4, Kdm6b, Cnot8, Megf8, Tlk1, Clstn2, ZNF362, Apln, Mtss2, Ttyh3, E2f3, Parp12, Aptx, Wfdc13, Pip5k1c, Bcl9, Gls, Nrp2, Acta2, POM121C, Camk2g, Tlk2,
Rest, Maged1, Ndst1, Kit, Golt1b, Ptpn21, Hmgb3, Atosa, Kif13a, Znrf3, Hapstr1, Zfp687, Snx11, Proser1, Pcif1, ZNF395, Ankrd52, Frs2, Sgcb, Dhx38, Dock9, Pdcd7, Fam76b, Ephb1, Tspan9,
ZNF777, Syngr1, Kdm3a, Dicer1, Nptxr, Rlf, Igsf9b, Rab19, Fibcd1, Ptpn11, Dek, Zfp518b, Tro, Cnot3, Zmym3, ZNF25, Bche, Tef, Evi5, Zfp28, Cuedc1, Wdr37, Zfp445, Degs1, Sfrp1,
Ppp2r1a, Dclk2, Slc41a3, Tob2, Mindy2, Hnrnpl, Sprtn, Wnt5a, Nphp1, Gan, Dcp2, Pgrmc2, Sp2, Grik5, Tbc1d1, Chlsn, Lamc1, Sdk2, B4galt2, Baz2b, Hcls1, Dgke, Med4, Srebf2, Rxylt1,
Rbm7, Foxp4, Rbm24, Prkacb, Cyb5r3, Sox12, Tal1, Scarb2, Map2k7, Smad5, Ppp1r12b, Gli3, Hmcn1, Gatad2b, Dcp1a, Ulk1, Klhl29, Clasp2, Spats2l, Rtl6, Wdr45b, Zdhhc20, Zfp512b, Fgfrl1, Vasn,
Bcl6b, Nfrkb, Ppil4, Pacc1, Insig1, Thbs4, Akt1, Setd1a, Gabpb1, Ptprm, Trafd1, Prkd3, Sufu, Mbd5, Sigmar1, Ccny, Rsrc2, Cntn3, S100pbp, Tbcd, Timp3, Cnot11, Edn3, Vash1, Dennd11,
Cactin, Lhfpl4, Kmt2e, Tab1, Prkcg, Arl2bp, Slc24a3, Sephs1, Rybp, Thrap3, Pcdh17, Upf2, Jmy, Cacna1g, Adgrl3, Ppp1r1c, Tapt1, Ercc5, Tbc1d16, Cdc42bpa, Hdgfl3, Setd2, Traf7, Tut4, Tspan18,
Aplnr, Trim23, Scyl3, Smim1, Setd7, Asxl3, Ptgir, Wdr33, Fbxo21, Pou2f1, Rbak, Trp53inp1, Trpc1, Slc60a1, Crtc3, Tmem268, Ptpdc1, Adgrb2, Trp53i11, Heca, Dhx36, Bmp1, Pnck, Inafm1, Prickle2,
Ubr7, Rdh13, Tmx4, Armcx5, Dnmt3a, Egfr, Epha7, Zfp740, Piwil2, Ucp1, Zfp354c, Ncbp3, Map3k2, Prrc2b, Pik3r3, ZNF644, Mboat2, Sdc2, Yju2, Kcp, Rab43, Hjurp, Iffo2, Nenf, Asb14,
Cacna2d1, Nrep, Arid4a, Tecrl, Iqcb1, Tubgcp2, Elk4, Zyg11b, Hmgn2, Usp49, Gpr156, Zscan21, Dstyk, Tpp2, Thra, Dcaf5, Fam168b, Ror2, Rora, Kdm5a, Gpr161, Elf2, Col9a2, Bptf, Stimate, Tst,
Tet1, Krabd3, Sap30bp, Tatdn2, Hmgn1, Sox4, ZNF791, Fam222a, Colgalt1, Ripk2, Smpd4, Col26a1, Kcnma1, Zfp90, Dip2b, Rprd1b, Efnb1, Armcx1, Poc5, Rc3h2, Hoxb2, Sfswap, Abcc6, Hinfp, Mecp2,
Nps, Serpind1, Clcn6, Lpin1, Thsd4, ZNF324, Ldlrad4, Map3k20, Shank2, Gpr137b, Ccnt1, Zkscan1, Prkg1, Rbms3, Kdm4a, Afp, Tent2, Sesn3, Ank, Gjd3, Map4k5, Ski, Ccdc187, Samtor, Kctd13,
Slitrk3, Ubxn7, Emc8, Plk2, Aoah, Zmym4, Hap1, Nr1d1, Edc3, Trib3, Mtmr12, Ldlrap1, Ssh1, Vcl, Mpzl1, Rflnb, Nup107, Adgrl1, Frem1, Sema4c, ZNF566, Raver2, Zgrf1

Study: GSE193177
